# RAB8A

Organism: Homo sapiens
Source: CM4AI KOLF21J CRISPRi Gene Perturbation Atlas, Harmonizome

Up-regulated genes (217):
SLC40A1 TGFBR1 HTR2A NLRP14 SLC26A9 CDK5RAP3 GSTCD NXPH4 ARHGEF1 TLDC2 GGACT GH1 CTSV DNAJC5B RPL34 SHCBP1L HOPX SYNC C10orf53 POLR2M SPO11 SUN3 LHX9 ASMT SMIM31
LZIC PTCRA SLC6A18 APOC4 OR51B5 ACOT1 OVOL3 VWA3A TFAP4 ACTN2 TRPV5 GREP1 OAS1 TMEM126A SLC18A2 PHF24 DBX2 TBC1D28 ALAS2 DMP1 TBX3 PSMA3 MYH7B NDP ICAM2
TMEM86B WNT7B SLC25A34 CNTF CCT4 SOX14 BSX PRCP SAG FGR IQCF1 PRRG1 CHRNA6 PLA1A CDC42EP4 TECRL CACNG5 MERTK ZNF354A C19orf47 TMEM176A PRR14L OTOP2 B3GALT2 PTGER3
COMMD6 PDCD1 KLRC4 CHAF1A ADGRG7 MAPK8IP2 C1QL3 PEX26 CALCA LSP1 PBOV1 USH1G ADAM29 NR5A1 ANGPTL3 NME8 SOAT2 CYB5R1 ZSCAN32 GJB1 SIDT1 MFAP5 C1QTNF8 CFAP119 DLX3
REN ENPP4 KLHL41 OR2D2 TSNAXIP1 ABCA8 NPIPB7 ANKRD2 SCRT2 CLDN2 PGM5 MFAP3L MAPK11 PIERCE2 SLITRK1 PNLIPRP2 CD34 GARIN1A CNTNAP4 PDZD9 FAM174B MMP9 PKDREJ TEX13B UPK3A
C1orf232 HIGD1A TOE1 PVRIG ABCG5 LTF GPR135 FABP5 GNAO1 TACC2 HBZ FBH1 SAMD11 MYOC TUBA3D APOL3 WEE2 SLC28A1 OR52A1 CTXND2 TECTA OR3A3 GALNT15 RGMB CFI
TSPYL6 OR1L6 ENDOU C11orf87 EFCAB12 RAD51AP2 CEP43 CELA3B SLC25A1 LAPTM5 ALDOB RARG ZSCAN4 EXOC1L KRT23 ACSL5 POF1B C11orf91 TSPAN16 GCOM1 SNTN SHE GPR37 COX6B2 WNT16
EPGN AQP1 ANGPTL7 ABRA GCKR CD300LF LEKR1 DEPP1 HLX LCT SRRM1 CHST9 SPDYE6 COMP POLR1G MT1HL1 APBB1IP ZNF778 RPS29 VTN LRRC55 SIK1 SRPX2 CELA2A ADIRF
HAS3 OR2J3 DLK2 ONECUT3 MROH6 TRIM74 GOLGA8T SLC15A5 FPR1 SPINK13 DNAH7 NTRK1 SYN3 CLEC6A ENTPD8 AICDA EFCAB3
